# Actonel

Organism: Homo sapiens
Source: Enrichr library Proteomics Drug Atlas 2023
Set type: proteins whose abundance changes after treatment with a compound
Resource: https://www.nature.com/articles/s41587-022-01539-0

Up-regulated or higher (144):
- JUN (Jun proto-oncogene, AP-1 transcription factor subunit)
- ZNF581 (zinc finger protein 581)
- TATDN2 (TatD DNase domain containing 2)
- DECR2 (2,4-dienoyl-CoA reductase 2)
- TRIM8 (tripartite motif containing 8)
- ZNF48 (zinc finger protein 48)
- PRR3 (proline rich 3)
- DENND5B (DENN domain containing 5B)
- ITPKC (inositol-trisphosphate 3-kinase C)
- TBC1D20 (TBC1 domain family member 20)
- ADAT2 (adenosine deaminase tRNA specific 2)
- ZNF496 (zinc finger protein 496)
- ZWINT (ZW10 interacting kinetochore protein)
- TBC1D1 (TBC1 domain family member 1)
- SPRYD3 (SPRY domain containing 3)
- SAC3D1 (SAC3 domain containing 1)
- ADARB1 (adenosine deaminase RNA specific B1)
- ETHE1 (ETHE1 persulfide dioxygenase)
- PHLPP1 (PH domain and leucine rich repeat protein phosphatase 1)
- BLOC1S3 (biogenesis of lysosomal organelles complex 1 subunit 3)
- HLA-E (major histocompatibility complex, class I, E)
- PRXL2C (peroxiredoxin like 2C)
- PIGW (phosphatidylinositol glycan anchor biosynthesis class W)
- SPHK2 (sphingosine kinase 2)
- TCEANC2 (transcription elongation factor A N-terminal and central domain containing 2)
- DNAJC30 (DnaJ heat shock protein family (Hsp40) member C30)
- TRIM36 (tripartite motif containing 36)
- CRYM (crystallin mu)
- UBXN2A (UBX domain protein 2A)
- MYORG (myogenesis regulating glycosidase)
- ONECUT2 (one cut homeobox 2)
- SLC38A12 (solute carrier family 38 member 12)
- HNRNPU (heterogeneous nuclear ribonucleoprotein U)
- TMEM237 (transmembrane protein 237)
- RNF146 (ring finger protein 146)
- RGS3 (regulator of G protein signaling 3)
- SLC11A2 (solute carrier family 11 member 2)
- PIP (prolactin induced protein)
- RBBP8 (RB binding protein 8, endonuclease)
- SH3PXD2A (SH3 and PX domains 2A)
- USP38 (ubiquitin specific peptidase 38)
- SOX13 (SRY-box transcription factor 13)
- ZC4H2 (zinc finger C4H2-type containing)
- ATG13 (autophagy related 13)
- RNF41 (ring finger protein 41)
- MINDY4 (MINDY lysine 48 deubiquitinase 4)
- RBX1 (ring-box 1)
- COMTD1 (catechol-O-methyltransferase domain containing 1)
- CD63 (CD63 molecule)
- MIER2 (MIER family member 2)
- SMPD1 (sphingomyelin phosphodiesterase 1)
- FLYWCH1 (FLYWCH-type zinc finger 1)
- B9D1 (B9 domain containing 1)
- PEX7 (peroxisomal biogenesis factor 7)
- MT2A (metallothionein 2A)
- AP5B1 (adaptor related protein complex 5 subunit beta 1)
- UGT8 (UDP glycosyltransferase 8)
- TXNDC11 (thioredoxin domain containing 11)
- CISD3 (CDGSH iron sulfur domain 3)
- PDE4A (phosphodiesterase 4A)
- NPRL3 (NPR3 like, GATOR1 complex subunit)
- ZMIZ2 (zinc finger MIZ-type containing 2)
- PDSS1 (decaprenyl diphosphate synthase subunit 1)
- PWWP2B (PWWP domain containing 2B)
- AVEN (apoptosis and caspase activation inhibitor)
- RASSF3 (Ras association domain family member 3)
- KIF26A (kinesin family member 26A)
- CASTOR2 (cytosolic arginine sensor for mTORC1 subunit 2)
- PIMREG (PICALM interacting mitotic regulator)
- MTF1 (metal regulatory transcription factor 1)
- RPS6 (ribosomal protein S6)
- RPL18 (ribosomal protein L18)
- CSNK1A1L (casein kinase 1 alpha 1 like)
- TMEM200A (transmembrane protein 200A)
- CA8 (carbonic anhydrase 8 (inactive))
- TFPI (tissue factor pathway inhibitor)
- CBR4 (carbonyl reductase 4)
- SSR3 (signal sequence receptor subunit 3)
- KSR1 (kinase suppressor of ras 1)
- SERINC1 (serine incorporator 1)
- VMA22 (vacuolar ATPase assembly factor VMA22)
- N4BP2L2 (NEDD4 binding protein 2 like 2)
- ZSCAN21 (zinc finger and SCAN domain containing 21)
- PYGM (glycogen phosphorylase, muscle associated)
- ARMC5 (armadillo repeat containing 5)
- SETMAR (SET and mariner transposase domain methyltransferase)
- EWSR1 (EWS RNA binding protein 1)
- PRMT9 (protein arginine methyltransferase 9)
- JMY (junction mediating and regulatory protein, p53 cofactor)
- MACF1 (microtubule actin crosslinking factor 1)
- ECM1 (extracellular matrix protein 1)
- ING1 (inhibitor of growth family member 1)
- MARVELD3 (MARVEL domain containing 3)
- DNAH12 (dynein axonemal heavy chain 12)
- CARD19 (caspase recruitment domain family member 19)
- MNT (MAX network transcriptional repressor)
- CSNK1G1 (casein kinase 1 gamma 1)
- MKS1 (MKS transition zone complex subunit 1)
- MB21D2 (Mab-21 domain containing 2)
- LRRC14 (leucine rich repeat containing 14)
- SEC22A (SEC22 homolog A, vesicle trafficking protein)
- VPS72 (vacuolar protein sorting 72 homolog)
- RXRA (retinoid X receptor alpha)
- LYSMD3 (LysM domain containing 3)
- MRPL46 (mitochondrial ribosomal protein L46)
- TAF4B (TATA-box binding protein associated factor 4b)
- OSER1 (oxidative stress responsive serine rich 1)
- SSH2 (slingshot protein phosphatase 2)
- TBC1D12 (TBC1 domain family member 12)
- SETD6 (SET domain containing 6, protein lysine methyltransferase)
- SELENOH (selenoprotein H)
- TMCO4 (transmembrane and coiled-coil domains 4)
- CACHD1 (cache domain containing 1)
- POP5 (POP5 ribonuclease P/MRP subunit)
- SLC22A5 (solute carrier family 22 member 5)
- WDR59 (WD repeat domain 59)
- PABPC1 (poly(A) binding protein cytoplasmic 1)
- MARCHF7 (membrane associated ring-CH-type finger 7)
- USP42 (ubiquitin specific peptidase 42)
- KALRN (kalirin RhoGEF kinase)
- PALB2 (partner and localizer of BRCA2)
- MAN2A2 (mannosidase alpha class 2A member 2)
- IKBKB (inhibitor of nuclear factor kappa B kinase subunit beta)
- PTTG1 (PTTG1 regulator of sister chromatid separation, securin)
- CDCA7 (cell division cycle associated 7)
- FANCE (FA complementation group E)
- ZNF275 (zinc finger protein 275)
- MCL1 (MCL1 apoptosis regulator, BCL2 family member)
- ZER1 (zyg-11 related cell cycle regulator)
- MED7 (mediator complex subunit 7)
- KDM5C (lysine demethylase 5C)
- UBE2Q1 (ubiquitin conjugating enzyme E2 Q1)
- TMEM160 (transmembrane protein 160)
- ZCCHC14 (zinc finger CCHC-type containing 14)
- SPIRE1 (spire type actin nucleation factor 1)
- TRIM62 (tripartite motif containing 62)
- TCEA2 (transcription elongation factor A2)
- RPA2 (replication protein A2)
- RFTN1 (raftlin, lipid raft linker 1)
- HMBOX1 (homeobox containing 1)
- SPIN4 (spindlin family member 4)
- FBXO17 (F-box protein 17)
- RBPJL (recombination signal binding protein for immunoglobulin kappa J region like)
- ZNF354A (zinc finger protein 354A)

Down-regulated or lower (143):
AP1S2 CLTA TIMM9 GLRX MICAL2 MRPL50 ATG4A KLHL23 NAGA CERS5 NR1D2 SRI APEX2 POMP CD99 UQCRH NCOA7 PNKD LGALS1 CSTF2 NAB1 ZC3HAV1L MCFD2 PFDN1 MYL3
PFDN5 PAIP2 LSM10 DCP2 HGH1 R3HDM2 ATP5PF KIF18B CHCHD4 SS18 HM13 NIBAN1 GID8 UGCG MXRA7 TIMM8A GINS3 POLL NEU3 TROAP MED30 PTBP1 MIS12 BID GIGYF1
ZNRD2 PTPRU NFU1 ADIRF YAP1 ALDOA APOBEC3G BLOC1S2 ADPRH SEPSECS UBQLN2 IPO13 WASHC3 SLC16A10 HYLS1 WASHC2C LGALS3 SOD1 MYLK MARCHF6 CNKSR1 PTEN CASKIN1 ENPP1 GON7
BCAS2 HELZ2 PTPN13 TTC8 CDR2 COMMD3 FAS FUCA1 PHACTR2 RPLP1 GJC1 FZR1 LMTK2 GHITM GCSH RPLP2 GINS2 ADCY10 RNF138 PAQR4 NENF CALM2 SRRD BSDC1 TCF7L2
XTBD1 TMSB10 HBA1 MRPL12 CDA S100A11 POLK RNASEH2C HELB ARL2BP CYTH2 FZD1 ERH PLIN2 SYCP1 COP1 TSTD1 NUCB1 ARID4A CD59 RBCK1 SYAP1 SPRED1 PIGA KIAA1217
RTRAF ZFYVE9 GUK1 UBQLN1 ERICH5 PTGES DBI S100A14 MED8 TSR2 CRAT BANF1 ATXN3 F13A1 STARD3NL ABHD3 CELSR1 NRIP1
